Organism: Mus musculus
Source: Enrichr library Gene Perturbations from GEO
Set type: genes differentially expressed after knockdown, knockout, mutation or overexpression of the named gene
Resource: http://www.ncbi.nlm.nih.gov/geo/

Up-regulated or higher (419):
Tgfbr3, Ankrd12, Arhgef25, Reep6, Oasl2, Gbp2, Hbegf, Mdm2, Nrbp2, Slc7a7, Gpt2, Pcolce, Syt7, Tcn2, Slc36a1, Vwa5a, Dnaaf9, Oas2, Sp110, Abca2, Ttc7b, Slc6a9, Fkbp14, Alg2, Prom2,
Dusp1, Mir22, Ccl5, Fbxo36, Trim14, Ypel2, Btd, Tmt1a3, Bbs2, Gatd1, Klhl24, Thap2, Eif2ak2, Gbp11, Usp11, Pxmp4, Ifngr2, Gpc4, Il6st, Mapk1ip1, Slc8b1, Rassf4, Pcmtd1, Pdgfc, Dpp7,
Spty2d1, Tcim, Bbs4, Hyal1, Scnn1a, Slc49a4, Glb1, 1810010H24Rik, Rasd1, Nfat5, Zdhhc1, Kif5c, Rab6b, Igfbp5, Btg2, Slc31a2, Smpd1, Tmem50a, Fgfrl1, Lcn2, Fah, Gch1, Ndrg2, Arg1, Apod,
Xbp1, Ube2l6, B4galt5, Phf11d, Atl1, Iigp1b, Wipi1, Gab1, Selenbp1, Eid3, Lgals3bp, Ddit4, Prkce, Eppin, Scarna13, Cpq, Trim21, Egr1, Inpp5k, Rnf213, Ifi205, Prss8, Tnfsf10, Atg2a, Klk1b27,
Lgi3, Obp2a, Lix1l, Ctso, Dmpk, Ulk1, Ypel5, Irf7, Gpr75, Arsa, H2-K1, Dyrk1b, Ggh, Folh1, Ddr2, Antxr1, Tgtp1, Aldh6a1, Ppp1r13b, Xaf1, Parp11, Grn, Apof, Camk2n1, Apobec1,
Ifit3b, Uprt, Lpin1, Hexa, Or8b53, Mx2, Cacfd1, Gaa, Mir192, Mro, Insr, Cxcl10, Ghr, Wdr45, Lrrc61, Tor3a, Zc3h12c, Cish, Kcnip3, Phyhd1, Lgr4, Fcgrt, Cmtm3, Plec, Trp53inp2,
Zfp954, Lrg1, Catsperd, Por, Orai3, Parp14, Rorc, Tap1, Adar, Ifi203, Creg1, Kdm7a, Pdk2, Tapbp, Psmb8, Rab3il1, Fos, Smim14, Pink1, Sqor, Grcc10, Fzd2, Plscr2, Prxl2a, Mir26a-2,
Ifi44, Nbr1, Slc15a2, Ddx60, Gne, Pla2g6, Gdpd3, Dennd5a, Arfgap3, Pard6g, Nt5e, Tmem176a, Sp100, Nucb1, Or2y7, Fgb, Rtp4, Pdcd4, Oasl1, Ccdc186, Egr2, Clec2d, Ogn, Itgbl1, Gm12888,
Ulk2, Npdc1, Pwwp3b, TAZ, Helz2, Spring1, Cttnbp2nl, Polr3gl, Pof1b, Tle4, H3c15, Cdc42ep5, Ptpn13, Zfp229, Apol9b, Gm13375, Dhtkd1, Irf9, Usp18, Sike1, Oas3, Foxo1, Rgs11, Ifi27l2a, Dagla,
Depp1, Ttc38, Dapk1, Sp140l2, Gramd1a, Glrb, Cyp27a1, Ifi202b, Rab2b, Irgm1, Gabarapl1, Ccn1, Maff, Rbl2, Rhob, Creb3, Atf3, Mblac2, Khk, H2-L, Tlr3, Akap7, Fmo3, Ero1b, Mxra8,
Mov10, Nr4a1, Pnrc1, Zfp36l1, Inpp4a, Spdyaos, Sft2d2, Edem2, Clip3, Mex3a, Psme1, Nrip3, Zfyve1, Cbx4, Sorbs3, Iigp1c, Bcas3, Arhgef12, Os9, Oas1b, Pate14, Gbp3, Calcoco1, Inpp1, Fbxl20,
Pld3, Gpnmb, Tcp11l2, Mme, Adhfe1, Trim25, Idua, Stat5a, Irs2, Rab17, Nedd9, Smarca2, A4galt, Isg15, Ggt1, Glis3, Cyp2b10, Tgfb2, Itm2b, Selenbp2, Ctns, Cxcl17, Oas1c, Hp, Ccpg1,
Zcchc24, Angptl7, Dgka, Plin3, BC005685, Hexb, Ovgp1, Srgap2, Trp53inp1, Zfp608, Pcx, Casp12, H2bc4, Gstm7, Samd9l, Dnal1, Ifi211, Sec14l4, Id3, H1f0, Ctxn1, Scarb2, Pdgfra, Ctsl, Itm2c,
Fgg, Stra6, Akap13, Sult1a1, Trib1, Gnao1, Naglu, Rsad2, Lgals9, Arhgap29, Ifitm3, Ifit3, Klf15, Castor2, Gsap, Prkar2b, H2-T25, Tmem59, Galm, Ly6e, H1f2, Sesn1, Abhd4, Ifi27, Serinc5,
Fmo1, Gpr146, Il1r1, Omd, Gdpd5, Abcd1, H2-Q7, Mast4, C3, Lipa, Oas1a, Trafd1, Trim30a, Chrdl2, Ypel3, Acsf2, Cldn10, Myo6, Nectin2, Rigi, Jarid2, Aldh2, Sgtb, Map3k14, Mocs1,
Cavin2, Aldh3b1, Mfsd11, Herc6, Atp6ap2, Man2a2, Lbp, Txndc16, Nipal3, Slc27a1, Rnd3, Pcmtd2, Stat2, Lipe, Fam120b, Adh1, Sesn3, Abat, Ifit1, Zfp358, Fgfr2, Irgm2, H2-Q5, Lrp1, Gab2,
Jun, Rsrp1, Crebrf, Dtx3l, Serpinf1, Prxl2c, Csprs, Vegfd, Slc17a5, Bst2, Foxn3, C1rb, Gramd1b, Ifi35, Gbp7, Srr, Cth, Plekha5, Mxd4

Down-regulated or lower (181):
2610034B04Rik AA986860 Abcb1b Adam22 Anapc15 Anxa8 Asb17 Atad2 Atad5 Rad54l Bcl3 Birc5 Bod1 Brca2 Cbr2 Ccne1 Ccne2 Cdc45 Cdca5 Cdca8 Cdt1 Cenpi Cenpk Cenpm Cenpn
Cenpp Chlsn Cip2a Cited1 Clcf1 Cldn1 Clspn Cnga1 Cps1 Cxcl1 Cxcl2 Cxcl5 Cyp51 D4Ertd617e Dars2 Depdc7 Dhcr7 Dhfr Dhrs7b Diaph3 Dna2 Dnajc9 Dock8 Donson Dpep1
Dscc1 Dtl E2f8 Edn1 Elmod1 Exo1 Fanca Fancb Fancd2 Fancm Fbxo48 Fbxo5 Fignl1 Gbe1 Gemin6 Gins2 Gja1 H1f1 H2ac4 Haus6 Hells Hirip3 Hmgb2 Hmgcs1 Hsd17b7
Idi1 Ighm Il33 Incenp Itgb3 Kcnn4 Krr1 Krt13 Krt14 Krt15 Krt19 Krt23 Krt6a Krt78 Lgr6 Lhpp Lig1 Lrr1 Lss Mcm10 Mcm2 Mcm3 Mcm4 Mcm5 Mcm8
Melk Mmgt1 Mms22l Mrpl18 Msmo1 Mustn1 Mybl2 Ncapg2 Nek2 Neto2 Nfkbia Nfkbiz Nr1h5 Nuf2 Nup43 Nup93 Orc1 Ormdl1 Padi1 Pbk Pclaf Pdss1 Pip4k2b Plac8 Pls3
Pmf1 Pola1 Pole2 Polq Rpa2 Polr2d Ppbp Prim1 Rad51ap1 Rangap1 Rfc3 Cck Rnaseh2b Rrp12 Rtel1 S100a16 Scgb1a1 Sell Shcbp1 Slbp Smc2 Snhg5 Snora16a Snora33 Snord118
Snord35b Snord3a Snrpa1 Snx7 Spc24 Spns2 Sqle Srl Steap4 Tcf19 Tdg Tfrc Timp1 Tipin Tmem100 Tmem40 Tmem54 Tmem97 Tmsb4x Tnfrsf23 Tnnt2 Trip13 Uhrf1 Umps Vill
Wdr76 Rad51 Zcwpw1 Zfp469 Zfp961 Zmynd19

Set: Twist1 OE mouse GSE50002 sample 1078
Study: GSE50002
